Organism: Homo sapiens
Source: Enrichr library Sciplex Drug Perturbation Signatures 2025
Set type: genes differentially expressed after treatment with a drug or compound
Resource: https://jaspar.elixir.no/

Up-regulated or higher (497):
ABCA12, ABCA5, ABCC5, ABL1, ABL2, ACER2, ACSS2, ACTR10, ADAMTS19, AFTPH, AGO4, AHDC1, AHNAK, AK3, AKAP8L, ALCAM, AMZ1, ANK3, ANKAR, ANKRD23, ANKRD50, ANKS1B, AREG, ARFGEF2, ARHGAP24,
ARID2, ARL3, ARRB1, ASS1, ASTN2, ATOSA, ATP6V0B, ATP8B1, ATRNL1, ATRX, AZIN1, B4GALT1, BABAM2, BAG3, BASP1, BAZ2B, BBS9, BCAS3, BCKDHB, BCL2L1, BCOR, BICRAL, BIRC6, BMPR1A, BOD1L1,
BRAF, BRD3, BTRC, C2CD3, CADM1, CALCR, CAMKMT, CAMSAP2, CAPN9, CBFA2T2, CBR4, CCAR1, CCDC32, CCDC6, CCDC88C, CCSER1, CDH18, CDK17, CEMIP2, CEP164, CERS2, CERS4, CFAP161, CHCHD2, CHD6,
CLASP2, CLN6, CLOCK, CLPTM1, CMSS1, CNKSR3, CNNM2, CNNM4, CNOT1, CNOT4, COBL, COG8, COL5A1, COMMD1, COMMD10, CORO1C, COX6C, COX7C, CSNK1G3, CST3, CSTF1, CTBP2, CTNNA1, CTNND2, CTTN,
CUL4A, CXXC5, DACH1, DCDC2, DCPH1, DCUN1D4, DDX42, DENND1A, DIDO1, DIP2A, DLG1, DNA2, DNAJC1, DNASE1L1, DNMBP, DOK7, DRAM1, DSPP, DTNB, DYNC2I2, EDA, EEF2K, EEIG1, EFTUD2, ELOF1,
ELOVL2, ELP2, EML5, ENTREP1, EPC2, EPHA6, ERBB4, ERCC6, ERMP1, ERN1, ERRFI1, ESR1, EXOC1, EXOC4, EXOC6B, FAM13B, FAM168A, FAM20B, FAM217B, FAM234A, FBP1, FBXL17, FBXL5, FBXW4, FBXW7,
FCHSD2, FDFT1, FDPS, FGF13, FLNB, FREM2, FRMD5, GALNT6, GATA3, GCLC, GLCCI1, GLE1, GNAS, GNB5, GNGT1, GPC6, GPRC5A, GREB1, GREB1L, GRHL2, GSK3B, GSN, GSTK1, GSTM3, H2AC6,
H2AZ2, HACD1, HDAC8, HECTD1, HECW2, HERC1, HIF1A, HIP1, HIPK1, HIVEP1, HOMER1, HS2ST1, HS6ST3, HSPA9, IGFBP5, IMMP2L, INPP4B, INSIG1, INTS7, IQANK1, IRS1, IRS2, ITPRID2, ITSN1, JAK2,
KAT6B, KDM5B, KDM6A, KIF21A, KLHL13, KLHL22, KMT2C, KPNA1, KRT18, KRT19, KRT8, KTN1, LARGE1, LARS2, LCORL, LEMD2, LGALS12, LGR4, LLGL2, LMCD1, LONRF2, LRBA, LRIG1, LRP1B, LRRC1,
LRRFIP1, LUC7L, LURAP1L, LY6E, LYPD6B, MACF1, MACROD2, MALRD1, MAN1A2, MAP2K4, MAP3K1, MAP3K9, MAPK6, MAPK8, MBD5, MBNL2, MIDEAS, MLLT10, MPHOSPH9, MRTFB, MTERF1, MTMR3, MUC5B, MYB, MYL12A,
MYO16, MYO5C, MYO9A, MYOF, NAALADL2, NADK, NAV1, NAXE, NBEA, NCAM2, NCOA7, NDRG3, NECAB1, NEMF, NFAT5, NFE2L2, NICOL1, NINJ1, NIPBL, NOD1, NOS1AP, NPAS3, NR1D2, NR4A1, NR4A2,
NR6A1, NRCAM, NRG3, NRIP1, NUCB2, NUP35, NXNL2, OAT, OIP5, OPHN1, PACS1, PALLD, PAN3, PARD3, PARD3B, PARD6B, PARN, PAWR, PAXIP1, PCCA, PCDHB16, PCNX1, PDCD4, PEDS1, PERP,
PGP, PGR, PHC3, PHLDA3, PKP4, PLCB4, PLCL1, PLCXD3, PLD3, PLEKHA5, PLXDC2, PNPLA8, POM121C, POMGNT1, PPM1D, PPP6R3, PREX1, PRKCE, PRKCH, PRLR, PROC, PRPF38B, PRRC2C, PRUNE2, PTAR1,
PTBP2, PTEN, PTGES2, PTK2, PTPN1, PTPN12, PTPRG, PUM2, R3HDM1, R3HDM2, RAB11FIP1, RAB11FIP3, RAB3GAP1, RAB5A, RAB6A, RABEP1, RABGAP1, RAD23B, RALGAPA1, RALGAPB, RANBP9, RARA, RARS1, RASSF8, RBM26,
RC3H1, RERE, RET, RGS6, RHOD, RHPN2, RLF, RNF167, ROBO1, ROCK2, RPS6KB1, RSPRY1, RTN4RL1, SCD, SCGB1D1, SCUBE2, SDC4, SENP5, SFXN2, SGMS1, SGPP1, SH3BGRL, SKAP2, SLC12A2, SLC15A4,
SLC19A2, SLC22A15, SLC24A3, SLC25A25, SLC25A29, SLC26A2, SLC38A2, SLC39A6, SLC6A6, SMAD5, SMAP1, SOD2, SOS1, SPDEF, SPICE1, SPNS1, SPOP, SPOPL, SPTSSB, SQLE, SQSTM1, SREBF2, SRGAP1, SSH1, ST3GAL3,
ST6GALNAC2, STARD13, STAU1, STC2, STK38, STRN3, STX12, SUMF1, TAB2, TACC1, TAF4, TANK, TARS2, TBC1D10B, TBC1D12, TBC1D17, TBC1D9, TCEAL6, TCF25, TCFL5, TDRD3, TENT2, TFAP2C, THSD4, TIMM23,
TMCC1, TMEM165, TMEM192, TMEM267, TMEM63B, TMEM64, TMEM65, TMEM87A, TNK2, TNPO3, TNRC18, TNRC6C, TOM1L2, TOP6BL, TP53INP1, TPD52, TPM4, TRAFD1, TRIM37, TRPS1, TSC22D2, TSPAN12, TTC39A, TUBD1, TXNIP,
UBE2B, UBE2D2, UBE2H, UBE2R2, UBN1, UBR5, UBXN7, UGCG, UGDH, UPF2, USP32, USP34, USP9X, UVRAG, VAV3, VCL, VIRMA, VMP1, VPS13A, VPS13B, VPS36, WAC, WDR62, WDR70, WIPF1,
WNK1, WWP1, XBP1, YAP1, YARS2, YBX3, YTHDC2, ZBTB10, ZC3H8, ZCCHC7, ZDHHC17, ZER1, ZFAND6, ZHX3, ZMIZ1, ZMYM2, ZNF385B, ZNF407, ZNF43, ZNF518A, ZNF791, ZRANB1

Down-regulated or lower (499):
PSMA5 PPDPF TTC19 NLN LRP8 ANXA2 GPATCH8 SIPA1L3 DCAF7 ISG15 RBL1 MAPKAP1 DHDDS EXT1 VSIG10 CAMK1D TUG1 RUNX1 RPL32 MCM6 GOLGA2 DNMT1 WDHD1 NCOA2 TRIM25
NR2F2 CAPN2 MYO1D LGALS3 CNOT10 SEC63 OGA BCL2 TCF12 ATOX1 DROSHA XPO4 PCBP3 GNA14 TOP2B PUS7 MLEC PTGES3 CLIP1 NOP56 WDR4 NUCKS1 SOX4 PARP4 RALA
TRIM28 MZT2B ATP5F1E LMNA FCF1 STT3B IFI27 EIF4B AGO2 RPS12 APOLD1 SUPT16H EIF3B UBB FOXO1 ZNF609 DYNLL2 NOL11 DDX10 HELZ GMDS MAP4K4 SLX4IP LGALS3BP SHTN1
ASH1L CBX5 CUX1 ZNHIT1 BRD4 SPPL2A SEPTIN9 MBTD1 SSR1 HERC6 WDR59 THBS1 DNAJC5 HSPB1 EIF4G1 RPL18 MKI67 CHD4 SMYD3 PRPF3 DNASE1 BRCA1 ITPK1 LARP4B PLCB1
MGMT RPS10 SRSF4 AP2M1 USP1 TFRC RAD21 PPP1CA ILF3 PRKAR1B ATP5MJ LRIF1 MACC1 GRB2 PPM1E TAPBP MRPL13 EPB41L5 EIF2AK2 GOLGA4 IQGAP1 DSTYK PRSS23 SHISA9 NUDCD3
PRKDC XRCC2 RCOR1 PPP4R3A NEO1 YLPM1 ARPC2 MYO10 HNRNPC USP3 SYNE2 SAPCD2 KIAA1671 GPHN HIVEP3 KANSL1 TMEM178B RPL18A CTSD ANP32B DYNC1H1 SMURF1 ACTG1 ZNF512B TPI1
TBCD ASPM FZR1 INTS2 NPM1 PRPF6 MYH14 MARCHF7 EIF2S1 PPP1R12A MBD4 GOLGB1 HNRNPAB SIN3A CDT1 CDC42BPB SMG6 ASXL2 YWHAG RSF1 MASTL NACC1 AFAP1 RSL24D1 RPL23A
CBX1 NIN CHD7 FLNA ZNF721 EPB41L2 NUP153 NECTIN2 IQCE ANKRD11 SKA2 ATP9A TMOD3 RPS5 EXOSC10 FANCI FRYL FTH1 DNAJC11 SNRPA RPL28 NHP2 MBNL1 MEF2A GLRA3
FUT8 GGA2 PRKRIP1 NT5C2 EPRS1 ZDHHC20 NUP58 STK24 RPL23 GNG5 ZNF217 USP7 RBM6 TOP2A PTBP3 ELF2 CLTC WWOX ADARB1 GABPB1 RPS25 ALKBH5 GNPDA1 KMT2A KMT5B
UBE2G1 MED13L IFI6 RBM3 SLC7A2 NAP1L1 RPS7 SVIL SCAMP2 PDXK RPS18 NSD1 GLO1 TRIM56 DDX5 NEBL HMGB1 ATAD2 TUBA1B SND1 AKAP1 CBX3 SF3B3 MTDH RPL35A
PDS5A H3-3B RPLP0 SSR3 RPN1 GSE1 SIDT1 PACSIN2 RPS3 PPCDC PBX1 HS3ST3A1 UGGT1 SRRM2 TOMM20 PARP14 EEF1D DAAM1 TBL1XR1 HELZ2 GRAMD1A BST2 MED13 FTL DPP8
CAPZB OAS3 GATAD2B SLC4A7 VPS35 PPM1G TUBB PIGN STK39 DLC1 TM7SF3 RPLP2 RNASE1 DEK ARID1B ARL15 PDIA6 PCDH7 SCARB2 CORO1B PABPC1 ARHGAP12 CELSR2 CENPB TAOK3
RPL15 SCAF11 ATP2A2 ABCC3 SGCG SUCLG2 RPS8 SPTBN1 RAD23A URB1 RPSA KRCC1 ZNRF1 PFN1 SP100 PSMD6 KDM2A RPS21 CCND1 ADAR DDX6 RPS4X BMP7 SCCPDH ERBB3
RPL30 NRP1 PA2G4 ZC3HAV1 AGAP1 ATXN3 APBB2 RPL35 SDK1 NOTCH3 NRBP1 MIS18BP1 CD24 GLG1 SNX6 POTEF LRP5 FANCM EPHA4 PAIP2 TMSB4X RPS11 CDK6 FOXO3 GAPDH
KPNB1 KHDRBS1 COX8A RPS2 ACACA CSE1L CENPE TMPO STAT1 THADA DIAPH2 GFRA1 SNX13 PRR11 COBLL1 TET2 ADD1 FNBP4 RPS24 SYTL2 ENSA TRRAP TP53 TENM3 TCERG1
AP2S1 RPL8 ARID1A HIPK2 TFF1 DIAPH3 HSP90AB1 UBA52 SPIDR CHCHD3 SEMA3C ADAM17 NUP98 RPL4 CHURC1 PCSK6 ACTN1 STRBP HMGB2 ZNF292 RPL12 EEF2 KCNK6 RNASE3 DGKH
KIF2A ASCC3 MED12L CLDN3 FOXK1 XPO5 GABPB2 MICU1 INF2 TOP1 FBXL18 TSC22D1 STON2 MAP3K20 KYNU IGF1R PRKCSH S100A10 CAPNS1 BRWD1 JARID2 AGR2 CANX EIF3I IER3
KIF4A MRTFA RTN3 G2E3 PIP4K2A RPS17 RPAP2 PLEC EIF3H RPS14 SMARCA5 BRCA2 TGFB2 VPS72 XPO1 LARP1 DDX56 NFX1 MYO1B LAMP2 ITGB4 PXDN KPNA2 ZNF652 CALM1
OSBPL10 DSCAM LAPTM4B PCM1 UBR3 RPLP1 SH3BP5 RPS9 NPLOC4 DTNA SUPT20H KIF14 RACK1 HLA-E CALM2 ENO1 SNRPB RPS6 RNF213 AVL9 TBL1X PRPF40A RPL10A TIAM1 AFF4
KIF1B TANC2 DIP2B BSG MYO1E RIGI AP1M2 XRCC5 SNX8 RBM15 RPS19 TLK2 BRI3BP IFITM3 RPS29 BRIP1 GPATCH2L ECE1 ATP2B1 TRIM66 ABR REEP3 CA4 GATAD2A

Set: MCF7 AZ 960 10NM 24H
